PLEKHB2
Homo sapiens, CM4AI KOLF21J CRISPRi Gene Perturbation Atlas, Harmonizome

Up-regulated genes (215):
C9orf152, MAS1, FAM131C, PSD2, PISD, LCN9, GLT6D1, PSPH, TOMM20L, ADAT3, MIOX, ST6GALNAC2, XAF1, GGTA1, EGFLAM, GPR151, PRICKLE4, NIM1K, NMUR2, PREB, STX11, TAS2R13, FAM220A, CYP1A2, C1QTNF2,
UBE2D4, CTXND2, HTR6, TTLL8, SFTPD, NTSR1, ARMCX5-GPRASP2, AQP3, GRHL2, CD5, ZBTB5, RIPOR2, GPR20, PYHIN1, TLCD3B, SLC52A1, OR5A1, SSTR4, ITGAD, ZNF792, MAFG, S100B, PLVAP, FAIM2, NPBWR1,
TMEM235, SCNN1G, GOLGA5, RDX, OR52H1, TRPM5, ZC2HC1B, LITAFD, WDR26, TRADD, IFIT2, ALPG, CD1C, NKX6-1, ALG10B, GPR35, GBX2, ASAH2, RAB29, ALX4, NWD2, KNCN, PRR15L, FYB2, FNDC9,
EMCN, PSG6, DAPK3, PDILT, IL23R, ASCL2, CHRNA1, PNMA5, TGM1, INHBC, IFNE, CKM, PRELID3B, SPAG8, GOLGA6B, NYAP2, MAGEB17, PSMD9, MS4A12, LTBP3, B4GALNT2, ABCG5, SERINC4, CCNO, RBP4,
FOLR1, RAX, MPPED1, THTPA, EXOSC6, LGALS3BP, PDSS1, LRRC43, OR2A1, PWWP3B, TNIP3, TLE6, PCDHAC2, LCNL1, C8orf74, PIGN, R3HDM2, ZNF503, GMFG, VWA7, UBE2L5, PNPLA1, SLC26A4, WDR38, SOAT2,
PTGDR, TAS1R1, CDH10, TEX29, SST, IFI35, ABCA13, CDH19, LVRN, PRG2, ABCB1, ZNF134, DAW1, CEBPE, BRDT, NECTIN1, INHA, ISCU, CHI3L2, ARMH2, SULT2A1, E2F8, AXDND1, FOXK2, LOC124901449,
SPDYC, SPMIP11, MYLK2, ADRB3, CXorf58, SHISA8, MUS81, NIPAL4, HLX, CPB2, SMPX, LMNTD1, MTNR1B, CIMAP2, OR5H2, SLC39A8, MPIG6B, SLC4A9, CD19, NTRK2, PCDHGA3, OR52P1, WNT16, ZMYND15, S100A2,
FCRLB, KDM2B, TBX10, CCDC102B, CLDN9, LMX1B, TRHR, GATC, ANKRD55, VCX3A, MOV10L1, CHIT1, CPE, TBPL2, GLYATL3, SOST, BECN1, FGF7, YIPF7, SCGN, GRXCR2, PENK, ZC3H8, SYNGR4, OVOL2,
COX6A2, PLIN1, LYNX1, PRSS55, PIP, PRR4, PTP4A1, EIF4E1B, SCRT2, ATP2B3, RGS11, RGCC, TDRD10, DCST1, TACSTD2
